Organism: Homo sapiens
Source: DSigDB
Evidence: expression signature from Connectivity Map microarrays

Up in HL60 cells (9):
FICD SLC33A1 MT2A DNAJB9 PGM3 THBS1 DOCK4 MT1G MT1X

Down in MCF7 cells (1):
CYP1A1

Up in MCF7 cells (3):
- DNAJB9 (DnaJ heat shock protein family (Hsp40) member B9)
- EGR3 (early growth response 3)
- MYBL1 (MYB proto-oncogene like 1)

Down in PC3 cells (4):
- AP2B1 (adaptor related protein complex 2 subunit beta 1)
- LMNB1 (lamin B1)
- RAD23B (RAD23 nucleotide excision repair protein B)
- RCC1 (regulator of chromosome condensation 1)

Up in PC3 cells (9):
- GINS4 (GINS complex subunit 4)
- PRRG4 (proline rich and Gla domain 4)
- TRIM16 (tripartite motif containing 16)
- GNL3L (G protein nucleolar 3 like)
- CASP2 (caspase 2)
- ATM (ATM serine/threonine kinase)
- TRMT2B (tRNA methyltransferase 2B)
- ZNF652 (zinc finger protein 652)
- STC1 (stanniocalcin 1)

Compound: estrone
